# Naftifine

Organism: Homo sapiens
Source: Enrichr library LINCS L1000 Chem Pert Consensus Sigs
Set type: genes differentially expressed after treatment with a drug or compound
Resource: https://maayanlab.cloud/sigcom-lincs/#/Download

Up-regulated or higher (248):
A2M, ACAA2, ACKR1, ACOT7, ACTA2, ACTB, ACTG2, ADAMDEC1, ADGRG2, ADIRF, ADM, ADRA2A, AKR7A2, AKR7A3, ALDH18A1, ALDOB, AMIGO2, ANKRD46, ANPEP, AQP1, ARNT2, ASPN, ASS1, ATP5F1C, ATP6V1B1,
BPHL, BST2, CALD1, CALML4, CBX1, CBX3, CCL19, CCL21, CCL8, CCNB1, CCNB2, CCNC, CCNF, CD40, CD93, CD99, CDC123, CDC45, CDK1, CDKN3, CFD, CGA, CHMP6, CHN1, CHN2,
CKS1B, CLC, CLIC2, CLIC5, CNIH4, COL10A1, COL17A1, COL3A1, COL6A2, COL6A3, CPE, CTSK, CXCL10, CXCL11, CXCL12, CXCL14, CXCL9, CYP3A5, CYTIP, DAB2, DAXX, DCK, DCN, DCTPP1, DEGS1,
DENND1B, DEPP1, DIPK1A, DLD, DMBT1, DNAJC12, DPYSL3, DTL, ECHDC3, ECM2, ENPP1, ENPP2, EPCAM, ERGIC2, ETFA, EXO1, FABP1, FABP4, FAP, FBLN1, FGFR1, FGFR2, FKBP4, FOXF1, FRZB,
GAS1, GPNMB, GREM1, GYG2, HAT1, HEPH, HLA-DRA, HNRNPM, HOXA10, HOXB2, HOXC4, HOXC6, HSD11B2, HSP90AA1, HSPA8, IDO1, IFI27, IFI35, IFI44L, IFI6, IFIT1, IFIT3, IGF1, IGFBP5, ITIH5,
JCHAIN, KIF14, KLHL9, KRT17, KRT20, KRT8, L1CAM, LAMP5, LAP3, LCP1, LIMA1, LSM5, LUM, LY6E, LYST, LYZ, MAF, MAP7, MCM10, MCM2, MCM6, MGP, MMP11, MMP12, MNAT1,
MOK, MRPL13, MRPL15, MX2, MXRA5, MYH11, MYLK, NDUFAB1, NEMP1, NFIB, NUAK1, NUP37, NVL, NXN, OAS1, OAS3, ORC1, OSBPL8, PAEP, PBLD, PCK1, PCLAF, PDCD10, PDE1A, PDGFD,
PDGFRL, PGAM1, PHTF2, PKP2, PLK1, PLN, PLPP1, PLXNC1, PMP22, PNOC, PODXL, POLE2, PPA1, PPIC, PPP1R16B, PPP1R1A, PPP3CA, PRDX2, PRDX4, PRKAR2B, PRR13, PSMA2, PSMC2, PTGER3, PXMP2,
RAI2, RARRES2, RBM34, REG1A, REG1B, REG3A, RGL1, RIN2, RNASE1, RNF4, RSAD2, SCGB1D2, SCGB2A2, SELENOP, SERPINB5, SERPINF1, SFRP4, SLC27A2, SMAD1, SNAP25, SNRNP25, SNTB2, SNX11, SPARC, SPARCL1,
SPINK1, SPON1, SPP1, SST, SUPV3L1, TAGLN, TBL1XR1, TFAP2A, TFF3, TGFBR3, THY1, TIMP3, TMEM106C, TMEM176B, TOX3, TRIM14, TSPAN1, UBE2C, VBP1, XK, XPO7, ZBED1, ZFPM2

Down-regulated or lower (246):
STC2, ADGRE1, PRAF2, UGCG, IGLL1, P3H2, TFPI2, PNKP, SLC7A1, ALDH1A3, PTP4A1, ADGRL2, CST3, ALDH3A1, PCDH9, SERPINB2, PADI2, PDP1, MICALL1, GSAP, GRB14, CDKN1A, FGG, CEBPG, PRKCQ,
FHIT, HTATIP2, APMAP, TKT, PLK2, SNX7, FADS1, TARBP1, KLHL24, TNFAIP3, MYBPC1, PRKCA, LY6D, AOX1, GPER1, SRPX2, PNMA8A, LILRA2, S100A9, IL13RA2, PER1, NPC1, PLBD1, UCHL1, CAMP,
CXCL3, DKK1, TTN, FTH1, DLK1, TIAM1, RGS4, RUBCNL, ITGA4, MEF2C, FHL1, DPYD, DZIP1, PHLDA2, DUOX1, JUNB, KAZN, BAALC, NR1H2, CHI3L2, AQP4, HNRNPH1, RSRP1, SERPINB7, CD3E,
S100A12, F2R, LBP, WFDC2, FBN2, ZMAT3, IGFBP4, MMP8, PPP1R13L, NETO2, WIF1, IFITM2, RBP1, SNCA, CYP2E1, SCP2, HAS2, AHNAK, GAS7, APBB1IP, LMO4, GALNT12, SERPINB4, PNMA2, CRABP1,
SNAPC1, DIRAS3, PSTPIP2, CPD, ME3, CSGALNACT1, SMARCA1, PPP1R15A, CXCL5, CXCL8, RAD23B, TMSB15A, CLIP2, FGA, RCN1, SERPINB9, XYLT1, IKZF1, CELF2, TF, ABLIM1, KLF4, ARMCX2, SCGB1A1, ADGRA3,
NES, ARMCX1, CCDC88A, SV2A, GNAI1, HDGFL3, RRAGD, AGTPBP1, ELOVL5, GALNT7, INPP5F, BMP2, TNIK, PENK, MAP9, EREG, RASGRP1, LCN2, CLIP4, LRRFIP2, GYPC, BDNF, NTS, TNNC1, SFTPB,
ALDH3B1, ETV5, NDRG4, B4GALT6, PKIG, GSTA4, AKAP12, NUCB1, ACADVL, AGA, MFAP3L, YPEL5, GALC, UGDH, FMO3, RNF167, ALCAM, SORBS3, CHI3L1, FCN1, EHD3, PBXIP1, GABRP, SPRY2, TMEM147,
SPTBN1, FGFR3, IRS2, GSDME, PACSIN3, KLK11, SYT11, LBH, FGR, TLK2, BCL6, TRAPPC3, CLU, GSTP1, PTX3, TGOLN2, PRR16, HACD1, TRH, HMOX1, NRIP3, SYNGR3, SORL1, ECHDC2, GLUL,
FZD6, ALDH3B2, IER5, CHMP2A, ORM1, FOSL2, LTA4H, KYAT3, TACSTD2, LTF, CHRDL1, GAP43, NDRG2, ALDH1A1, PLCB1, PLAAT1, PLAUR, TLE4, PLOD2, LCK, NOL3, TPD52L1, CAPNS1, ALDH2, TSPYL5,
CCNL1, PLP1, EYA2, SOAT1, MARK4, CA12, GNAQ, HP, TGM2, COL9A2, FABP7, CDH2, NPC2, SERPINB3, ITGB3, UST, CXCL1, CHST2, FJX1, HAS1, FBXO11
